Organism: Mus musculus
Source: Enrichr library RNAseq Automatic GEO Signatures Mouse
Set type: genes differentially expressed between conditions of a GEO RNA-seq study

Up-regulated or higher (250):
Aars1, Abcd2, Abcg1, Aco1, Acp5, Adam8, Adamtsl5, Adora2b, Afap1l2, Ahr, Ak2, Ak8, Aldh18a1, Aldh1b1, Ang2, Angptl2, Ankrd13b, Anxa2, Anxa4, Ap2m1, Arg1, Arhgap10, Arrdc4, Asb4, Asns,
Atf3, Atf4, Atp6v1b2, Atp6v1h, Auh, Awat1, B4galt5, Baiap2, Batf3, Bcap31, Bcar3, Bhlhe40, Brwd1, Cars1, Casp6, Cavin1, Cblb, Cd151, Cd164, Cd2, Cd200r3, Cd300ld, Cdh1, Cdk2ap2, Ces2c,
Chac1, Chil3, Chil4, Chp1, Clcf1, Clcn5, Clec4a3, Clec4b1, Clic4, Cln5, Ctsk, Cyp1b1, Cyp2ab1, Dclk1, Dennd11, Dhrs9, Dlg3, Dnah12, Dok2, Dut, Ear6, Edil3, Ehd2, Elmo2, Ephx1,
Eps8, Ero1a, Esd, Etv3, F10, F7, Fcgr2b, Fgfr1, Flrt2, Flt1, Fn1, Fosl2, Frmpd1, Furin, Fyn, Galnt1, Galnt9, Gfi1b, Gm15280, Gm20056, Gm5345, Gm8113, Gnb4, Golt1b, Gpt2,
Gpx1, Grk5, Gstp1, Gvin-ps5, H2-DMa, H2-DMb1, H2bc4, Hebp2, Hilpda, Dap, Iars1, Ier3, Il11ra1, Il1r1, Il1rl1, Il1rl2, Inpp5a, Irf4, Itgax, Itgb2, Itgb3, Jdp2, Kcnd3, Klf10, Klf4,
Knop1, Layn, Lbh, Lclat1, Lgi3, Limk1, Lipn, Lrpap1, Man1a, Map4k1, Map6, Mcf2l, Mgl2, Mmp12, Mmp13, Mmp19, Msx3, Mthfd2, Myrf, Nedd9, Nfil3, Niban2, Nnmt, Nudt19, Oaf,
Ocstamp, Oit3, Olfm1, P2ry1, Palm3, Pals2, Papss2, Pdcd1lg2, Pde4dip, Pdlim1, Pdp1, Pdpn, Pex26, Pfkp, Pgap2, Phgdh, Pim3, Pla2g5, Plaur, Plcd1, Plekha3, Plekhf1, Pmepa1, Rbp4, Prkcd,
Pros1, Ptger2, Ptgfrn, Ptgir, Ptgs1, Ptpre, Pttg1ip, Rab3il1, Rai14, Ralgds, Rars1, Retnla, Rgl1, Rhoc, Rnase2a, Rnf128, Rnf19b, Rps6kc1, Rras2, Rtkn, Ryr1, Scn3a, Septin11, Septin9, Serpinb9b,
Sh2b2, Shc1, Shtn1, Slc22a4, Slc25a13, Gda, Slc27a6, Slc48a1, Slc7a1, Slc7a2, Slc9a6, Smap2, Smg5, Smurf1, Socs1, Socs6, Spef1l, Spsb4, Srgn, Srpx2, Stard13, Tagln2, Tarm1, Tax1bp3, Tbxas1, Tex9,
Tgm2, Thra, Timm8a1, Tm4sf19, Tmem165, Tmem26, Tmem268, Tmem37, Tmt1a, Trib3, Trpc4, Tspan3, Tspan5, Tspan6, Ttc39c, Ttll11, Tuba8, Txn1, Vcl, Wfs1, Wwc1, Yars1, Zfp334, Zyx

Down-regulated or lower (250):
Sash1, Slc9a7, C5ar1, Dok3, Tpd52, Cp, Fgd2, Gm17147, Dusp6, Nlrc5, Smad3, Nostrin, Ptpn18, Map3k9, Lpin2, Ppfia4, Cited2, Gng2, Cstf2, B4galt6, C1qb, Acss2, Lcp1, Ahsa1, Mfng,
Padi2, Trpm2, Susd6, Mylip, Adam17, Nfxl1, Dclre1c, Rps6ka5, Swap70, Loxl3, Xaf1, Tmem38b, Inka1, Uba7, Slfn8, Clip1, Ighm, Dgkd, Arhgap18, Lst1, Bhlhe41, Jade2, P2rx7, Trim21, Col4a5,
Marcksl1, Ophn1, Best1, Dkk2, Mertk, Retreg1, Tifa, Neurl3, Ivns1abp, Lmo2, Arhgap19, Ptpn6, Pdk1, Tasl, BC037034, Otulinl, Rapgef5, 9930111J21Rik1, Ctnnd2, Cpd, Sh3pxd2a, Tnfsf8, Slc16a10, Agap1, Gm12250,
Oas3, Cd5l, Slc8a1, C1qc, Trim5, Fads2, H2-Q7, Parp8, Pcp4l1, Card11, Gdpd5, Fnip2, Sesn1, Abca9, Coro1a, Pik3cg, Rgs10, Axl, Ncoa3, Abcb4, Ankrd28, Nedd4l, Stat1, Tnfrsf11a, Mtmr11,
Tnf, Zc3h12d, Fmnl3, Traf3ip3, Pou2f2, Ube2l6, Gpr34, Fmnl1, Cln3, Apoe, Lama3, Ehd4, Usp35, Oas2, Adra1a, Sgsh, Wwp1, Ly86, Stab1, Klhl6, Nfatc2, Limd2, Lfng, Fam107b, Ptafr,
Gpr162, Sncaip, Rnf213, Stard9, Ncapg2, Ifit3, Cxcr4, Nxpe1-ps, Irf8, Rap2a, C1qa, Tagap, Hmga2, Arrdc3, Parp14, Rac3, Eno2, Rcbtb2, Sp100, Frat2, Ssh2, Maf, Tox2, Nectin4, Fgd3,
Prkacb, Rasa4, Suclg2, Ppp1r13b, Arrb2, Ptk2b, Apobr, Fnbp1, Mpeg1, Itga6, Epb41, Slc43a2, Abca5, Fyb1, Smagp, Dipk2a, Eid1, Rtp4, Gngt2, Ndrg1, Tbc1d8, Ms4a6b, Aif1, Apobec1, Aldoc,
Tmem171, H2-T10, Tlr2, Adap2, Arhgap4, Slc24a3, Tmem176b, Zmynd15, Cpe, Fhl3, Clec12a, Rasgef1b, Nlrp3, Cx3cr1, Selenop, Inpp1, Atp8b4, Myom1, Dennd1c, Oasl2, Arl5c, Cxcl16, Nfkbiz, Igfbp4, Rrad,
Slc26a11, Tlr1, Sirpa, Calhm6, Cyp27a1, Arhgef2, Nox1, Ifit2, Spp1, Arap3, Rigi, Rassf2, Xylt2, Rnf150, Abcc3, Cxcr3, Hck, Gramd1a, Trim30a, Zfp229, Bmf, Sorl1, Tmem176a, Peli1, Tasl2,
Cd14, Stk17b, Fcrl1, H2-Q4, Ctla2b, Bsn, Anapc15, Cbx7, Il13ra1, P3h3, Zfyve28, C5ar2, Fcgr1, Cd82, Ptchd1, Pik3ap1, Ddx60, Tmem51, Slfn5, Ifi27l2a, Pag1, Rhobtb1, Fam3c, Map3k1, Pld2

Gene set: Profiling Bone Marrow-Derived Macrophages GSE58283 1
Study: GSE58283
